GPC3
Homo sapiens, Harmonizome dataset CM4AI KOLF21J CRISPRi Gene Perturbation Atlas

glypican 3. Cell surface heparan sulfate proteoglycans are composed of a membrane-associated protein core substituted with a variable number of heparan sulfate chains. Members of the glypican-related integral membrane proteoglycan family (GRIPS) contain a core protein anchored to the cytoplasmic membrane via a glycosyl phosphatidylinositol linkage. These proteins may play a role in the control of cell division and growth regulation. The protein encoded by this gene can bind to and inhibit the dipeptidyl peptidase activity of CD26, and it can induce apoptosis in certain cell types. Deletion mutations in this gene are associated with Simpson-Golabi-Behmel syndrome, also known as Simpson dysmorphia syndrome. Alternative splicing results in multiple transcript variants. [provided by RefSeq, Sep 2009] (NCBI Entrez Gene Database, 2719)

Set type: gene perturbation
Association: gene-gene perturbation associations by differential expression of gene A following perturbation of gene B
Measurement: gene expression by RNA-seq

Increased expression (228):
AQP4 IP6K3 MS4A15 CLCNKB CEP295NL KCNV1 THTPA TBX15 EGR2 HNF1A GRIN3B SNX31 APOB SERINC4 MYH13 MAGEB3 PPP1R3G PCDHGA9 GPR78 SYT5 ATOH1 C1orf202 GPRC5D ERAP2 MORN5
PRDM12 SLC5A8 VCX FGD2 COLEC10 SLC6A1 AGTR1 FGF21 ARID3C SLC16A6 FAM90A26 HLF TPPP TMPRSS11D SLC22A14 SLC26A7 IGFL3 PTGFR C12orf71 ADAD2 NRROS C19orf67 GCKR TAS2R1 CYP4F12
C6orf58 PRODH PKD2L1 F2 GLYAT TM4SF1 EPPIN OR2A42 FABP1 RFPL3 FAM3D NHERF4 CCDC198 TMEM275 ZAR1 AVPR1B ACER1 DNAAF1 APOBEC3H IQCF1 MIOX CLXN CPLANE2 LOC124904411 MDFIC2
CD8B2 RHEX H3C3 AKR1C8 GARIN6 CBY2 MPIG6B REELD1 KHDC1L HTR3D C6orf118 OR2L2 C1QTNF9 PRRT4 SCPPPQ1 BHLHA9 HAPLN2 C10orf67 PTPRH PIWIL3 PGA3 ARL14EPL RNF183 HNF1B PRG4
ACE2 PCDHGC4 NPIPB8 GPR85 OR10AG1 FAM170A LVRN CDC20B PCDHGA2 MUC17 CYP26B1 P2RX2 EGR3 SAMD7 ITGA10 TF FIBIN RANBP3L HKDC1 EBLN1 GSTT2B KLHL6 HHATL CRYBB2 KLF4
POLR3K SULT2A1 TPPP2 GFRAL NAT2 CPN2 MGP CCNA1 ADAM18 LMX1A GOLGA8K RIIAD1 KLHL10 GSC2 LEUTX SPHKAP PRSS37 UBXN10 LHX5 CTRB1 TCAP MOS CSF1R CFB PYHIN1
FITM1 TBC1D28 TMEM88 MMP12 OR10G3 PLA2G4E CMTM5 ZPLD1 ZMYND15 CALML6 DNAJC22 SSX3 VCAM1 ICAM5 ABCA4 KRTAP5-7 TMEM132E EBF4 SLITRK1 BTBD19 MAEL DDX4 LRRC32 SUN5 MAD1L1
CDH12 BICRA ZNF765 SYNPO2L DNAJC12 MIER1 OCIAD2 JADE1 MMP2 DEPDC5 C22orf39 PNMA6A NGEF SRSF4 ATF4 SERINC2 TLCD4 NELFB EIF4A3 ARHGEF3 ADCYAP1R1 GOLGA3 DPH2 EEF2K CRYGB
ZNF436 ATF3 CCDC169 MRPL13 PINLYP SLC52A1 PKHD1L1 DUSP6 PYCARD CLIC2 PTPN2 NOP10 SYT16 UPF3A GPM6A PLXDC1 FBN3 NXNL2 ZNF567 TMEM9 SATB1 RPS28 PALLD TMEM94 SETDB2
COQ4 BBS2 PMS1

Decreased expression (90):
CLTRN ZHX1 C19orf85 SYT15B MAPK15 MAP3K6 REN GMFG SCN7A CLCF1 RAMP3 TLDC2 DNAH2 PSTPIP1 C5orf46 FAM90A1 PDE7B AIFM3 MUCL3 DNAI7 SPRR2F GGACT HCN2 CKM PCDHB13
PCDHA7 KLHL35 SLC6A4 TNFRSF6B NELL1 CD8B GSDMA CCDC78 LRRC3 SCARF1 DHH GRK7 TNR GOLGA6C DNAH12 VTCN1 TPTE2 TMEM86B BCAS1 ELMOD1 BGLAP PEX11A RBP1 KIAA0319 UTP15
RAB30 TUNAR SLFN12 MARCHF9 FABP6 PLA2G7 MCM2 LDHD ZNF572 TCEAL1 RGPD6 TSEN54 ACSF3 SNX12 ACP3 NT5E TWF1 TMEM240 TMX4 ZC3H14 CERS3 CTDNEP1 GRIN2C SOX30 MANSC4
PI15 PACS2 CCDC50 SIK2 CPNE1 DNPH1 KLF8 AMZ2 IFIT3 DNAJC11 ZNF473 KDM8 TMEM41B PIK3CB ELF2
